Organism: Homo sapiens
Source: Enrichr library L1000 Kinase and GPCR Perturbations
Set type: genes differentially expressed after knockdown, knockout, mutation or overexpression of the named gene
Resource: https://clue.io/

Up-regulated or higher (300):
AAMDC, ACOT8, ACOX1, ACTA2, ADAM18, ADPGK, ADPRH, ADRA1A, AGA, ALDOAP2, ALLC, ANGEL1, ANGEL2, APOBEC3F, APPBP2, ARB2A, AREL1, ARL2BP, ARL4D, ARMC9, ASMTL-AS1, ATG10, ATG2B, ATP1A3, ATP2B3,
ATP2C2, ATP6AP2, AVIL, AVL9, AVP, BEAN1, BNIP3, BRSK2, BTN2A2, BTN2A3P, C14ORF56, C2CD2L, C9orf40, CACNA1E, CADM3, CAMK2A, CCT8, CD28, CDH8, CFAP74, CHRNE, CIITA, CLN8, COQ6, CRH,
CYLD, CYP2C19, DCAF13, DDX27, DHRS12, DHRS7, DLX6, DMC1, DNAJC16, DNAL4, DOCK2, DOCK5, DPEP2, DPY19L1, DZIP3, EED, EEF1AKMT2, ELAC1, ELAVL2, EML3, ERC2, FAM224A, FASTKD4, FCN2, FEM1B,
FGD2, FGF3, FGF8, FKBP4, FMO4, FOXD2, FOXD3, FOXL1, FOXO4, FSTL4, FXYD7, GAA, GALK2, GDNF, GLUD2, GNL3L, GOLGA1, GOLGA8G, GPX5, GRAP2, GRIN2C, GRM8, GTF2B, GTF3C3, HERC4,
HHAT, HLA-DRB6, HS2ST1, HSPA12A, IFNA6, IFNA7, IGHG1, IKBKB, IKBKE, IQCH, IVD, JAK3, KAZALD1, KCNE2, KCNJ9, KCNQ4, KCNV1, KIF25, KPNA1, LDAH, LINC00474, LMTK2, LOC100272228, LOC100294145, LPA,
LRCH1, LY9, MAG, MAP2K6, MAP3K12, MAP3K9, MAPK4, MEAK7, MILR1, MR1, MRE11, MSL3, MSX2, MTHFD2, MTRF1, MTRF1L, MYH7B, MYL7, MYLK, MYO7A, N4BP2L1, NAG18, NBR2, NCLN, NEK9,
NGFR, NHERF4, NIPAL3, NIT2, NME8, NPHP1, NR2C1, NRIP2, NUDT21, NUP133, ONECUT1, OR1E1, OR3A2, OSBPL7, P2RX3, PAK1, PAK6, PAN2, PCDHA3, PCDHA5, PCNX2, PCYT1B, PEX5L, PFKFB2, PHF24,
PIK3C3, PIWIL2, PKD2L2, PLA2R1, PLCB2, PLCH1, PLOD3, PLSCR1, PLSCR3, PPIEL, PRKCQ, PRMT2, PROSER1, PTPN22, PTRH2, RAB11FIP2, RAB33B, RAB9BP1, RASGRF1, RBKS, RBP3, RFPL1, RGS7, RNF170, RORB,
ROS1, RPIA, RPL39L, RPLP2, RPS24, RPS27A, RPS2P45, RPS6KA6, RSF1, RTCA, RUVBL1, S100A13, SBSPON, SCN10A, SCN7A, SCN8A, SDHB, SEMA3B, SEMA3D, SEMA4F, SEMA7A, SH2D3C, SHISAL1, SIGLEC8, SIK2,
SIX5, SLC24A1, SLC2A4, SLC30A5, SLC35A2, SLC35H1, SLC4A10, SLC4A5, SLC6A2, SLC75A1, SLC9A3, SLCO1A2, SMIM14, SMIM2, SMPD3, SNX29P2, SOX4, SPG7, SRPX2, ST20, ST3GAL5, STAMBPL1, STAT5B, SUPT20H, SUPT7L,
TACR1, TAF1, TAS2R13, TAS2R7, TAT, TBX6, TCP10L, TEX12, TM9SF4, TMED10, TMEM156, TMEM39A, TMLHE, TMOD2, TNNI3K, TPK1, TPT1, TRAPPC10, TRMT44, TRPM3, TTC12, TTLL3, TTTY2, UBXN8, ULBP1,
ULK2, ULK4, UMPS, UNC5C, USP53, USPL1, VAV3, VDAC3, VHL, VNN3P, VPS13C, VPS41, WASHC5, WNT2B, XYLB, ZNF224, ZNF23, ZNF3, ZNF460, ZNF507, ZNF549, ZNF550, ZNF780B, ZSWIM8, ZXDB

Down-regulated or lower (300):
AURKA, CYREN, OAZ3, PELP1, ZBTB7A, RBM12B-AS1, NTN1, PDPK1, ECE2, RNF8, COQ3, NAA11, GHRHR, GUCY2F, KCNQ2, E2F1, ABCB11, FSHR, USP29, PRDM9, VPS28, ARHGAP33, NPAS3, MBD2, RMND5B,
TRIM26, SCLY, IL3, RPS3A, TUB, APOL5, CABP5, HERC3, GTPBP1, THRA, DPF1, RAD51, CDCA8, USP2, CRACDL, ADAM30, CTNNA1, TEX13B, PRKN, FANCC, JPT2, CCDC7, RPS15A, RTEL1, GPR135,
TP53AIP1, MOGAT2, ZNF142, COLQ, PRKACG, ATP9B, RPL19, NSD1, TECTA, FAM120A, KRT84, RPL7A, MRPS34, TACR3, THAP7, TRAIP, MMP27, GJA9, FAABTP, ZC3H3, EEF1A1, FRMD8, HAP1, ASB7, PEX14,
GRIP2, KIR2DS3, CTDSPL, SQSTM1, LIM2, TNN, TCP10L3, LUZP2, MRPL28, CDKL5, DCLK2, PPBPP2, LILRA3, SPIN2A, SNRNP35, GH2, CACNA2D1, PDE6G, PGAM1, LOC100131510, GALR1, CRB1, CYB5R4, ZC3H7B, KRT76,
CDC45, SLC5A4, CDCA3, KIAA0509, NASP, STUB1, CDC25A, PLAAT2, MTO1, RNF121, CENPM, OR1F2P, MTOR, FOXN1, OPN1SW, KLHL26, OCLM, SENP5, RPS12, POM121L2, TSSK2, PRAMEF12, VN1R1, RPL23A, RPL32,
KIR2DL3, SLC27A3, MAPK13, SP4, RPS18, DGCR5, EPHB1, RPLP0, WRAP53, ARL6IP4, SMAD5-AS1, KRT38, FNDC8, SSX3, RAD54L, LAMA1, P2RX2, GPR75, RPSA, ALX3, RPL17, B4GALT2, TIMELESS, ZIC4, RPL37,
CTNNAL1, USP5, GTSE1, LILRA5, CLIC4, DSCR4, PKLR, PIGQ, C1orf159, ELL, AMACR, FOXE3, NCAPH2, LOC100506571, PKMYT1, DCAF11, SUZ12, TSR3, ERC1, GAPDH, CRYBB2, CHRM5, RPLP1, HOXA6, GPR12,
ETV7, MADD, PRRX2, PVT1, KRT37, NCAM1, SLC45A2, NOS1, NRF1, TNR, EDA, RUNX2, GPATCH4, IPPK, SLC8A1, RPS19, RPL13P5, SHPK, CDC25C, PPFIA2, RPS15, CHAF1A, EFR3B, RPL12, RPS4X,
GJA8, C3orf18, CCL16, TEX11, CACNB1, RPL41, NUP54, PRKAA2, KCNK7, CCKAR, GRIN2B, BLTP3B, ACRV1, KRT36, PLEKHH3, MED25, HCRT, POU3F1, BBS1, OR12D3, TXNRD2, ASIC4, CDH20, RPS10, TNK2,
ACTL6B, RNF40, ERBB3, DDX51, CHTOP, HJURP, OR1A1, RPP38, ZNF280B, EPB41L4A, TCF20, TEX10, GRIP1, PLAA, GAD2, ESS2, ZNF518A, SAMD4B, MC2R, HR44, FGF16, LAMB4, CFL1, OPRM1, CLOCK,
ST8SIA3, RGSL1, H2AP, TROAP, PREX2, RAB11FIP3, PHF7, RPL30, GABRR2, RB1, TFDP3, TTC21B, TNFRSF21, PHF2, MAGEC3, RPL9, ZNF174, ARR3, SYN3, DSCC1, RING1, ARMCX4, RPL34, LDB3, B4GALT7,
TXNRD1, OTUD7B, BIRC5, GPR32, STK38, GPAA1, OTUD4, CHRNB3, CCDC70, KREMEN2, LIN7A, ZNF668, CABP2, UBN1, ZNHIT2, KIFC1, CEP104, TLE1, SLC25A30, PRDM11, AKAP4, FLJ20712, LMAN2, RAB40C, CEMP1

Set: FGFR3 knockdown 96h HT29
